Organism: Homo sapiens
Source: Enrichr library LINCS L1000 Chem Pert
Set type: genes differentially expressed after treatment with a drug or compound
Resource: https://clue.io/

Up-regulated or higher (47):
- ACAA1 (acetyl-CoA acyltransferase 1)
- ALDH1A1 (aldehyde dehydrogenase 1 family member A1)
- ALDH2 (aldehyde dehydrogenase 2 family member)
- C1orf116 (chromosome 1 open reading frame 116)
- CD24 (CD24 molecule)
- CD55 (CD55 molecule (Cromer blood group))
- CNDP2 (carnosine dipeptidase 2)
- CST3 (cystatin C)
- CTSH (cathepsin H)
- EPHX1 (epoxide hydrolase 1)
- F13A1 (coagulation factor XIII A chain)
- FKBP1A (FKBP prolyl isomerase 1A)
- GREB1 (growth regulating estrogen receptor binding 1)
- GSTM3 (glutathione S-transferase mu 3)
- H1-2 (H1.2 linker histone, cluster member)
- H2AC6 (H2A clustered histone 6)
- H2BC12 (H2B clustered histone 12)
- H2BC12L (H2B clustered histone 12 like)
- H2BC21 (H2B clustered histone 21)
- H2BC4 (H2B clustered histone 4)
- H2BC5 (H2B clustered histone 5)
- H2BC6 (H2B clustered histone 6)
- H2BC7 (H2B clustered histone 7)
- H2BC8 (H2B clustered histone 8)
- H2BC9 (H2B clustered histone 9)
- H4C8 (H4 clustered histone 8)
- IGF1 (insulin like growth factor 1)
- IGHMBP2 (immunoglobulin mu DNA binding protein 2)
- MAF (MAF bZIP transcription factor)
- MLLT11 (MLLT11 transcription factor 7 cofactor)
- PEG3 (paternally expressed 3)
- PILRB (paired immunoglobin like type 2 receptor beta)
- PODXL (podocalyxin like)
- POLR2L (RNA polymerase II, I and III subunit L)
- PPP3CA (protein phosphatase 3 catalytic subunit alpha)
- RASSF2 (Ras association domain family member 2)
- RBP1 (retinol binding protein 1)
- RNASE1 (ribonuclease A family member 1, pancreatic)
- RNASET2 (ribonuclease T2)
- S100A12 (S100 calcium binding protein A12)
- S100A9 (S100 calcium binding protein A9)
- SAT1 (spermidine/spermine N1-acetyltransferase 1)
- SCPEP1 (serine carboxypeptidase 1)
- SELENOP (selenoprotein P)
- TPD52 (tumor protein D52)
- WT1 (WT1 transcription factor)
- ZNF185 (zinc finger protein 185 with LIM domain)

Down-regulated or lower (100):
- APOBEC3B (apolipoprotein B mRNA editing enzyme catalytic subunit 3B)
- ASF1B (anti-silencing function 1B histone chaperone)
- ASPM (assembly factor for spindle microtubules)
- ATAD2 (ATPase family AAA domain containing 2)
- AURKB (aurora kinase B)
- BCAT1 (branched chain amino acid transaminase 1)
- BIRC5 (baculoviral IAP repeat containing 5)
- BRCA1 (BRCA1 DNA repair associated)
- CCNA2 (cyclin A2)
- CDC25A (cell division cycle 25A)
- CDC45 (cell division cycle 45)
- CDC6 (cell division cycle 6)
- CDCA4 (cell division cycle associated 4)
- CDCA8 (cell division cycle associated 8)
- CDK1 (cyclin dependent kinase 1)
- CDT1 (chromatin licensing and DNA replication factor 1)
- CENPA (centromere protein A)
- CENPF (centromere protein F)
- CENPU (centromere protein U)
- CEP55 (centrosomal protein 55)
- CHEK1 (checkpoint kinase 1)
- CIT (citron rho-interacting serine/threonine kinase)
- CRTAP (cartilage associated protein)
- DDIT4 (DNA damage inducible transcript 4)
- DEK (DEK proto-oncogene)
- DHFR (dihydrofolate reductase)
- DLGAP5 (DLG associated protein 5)
- DTL (denticleless E3 ubiquitin protein ligase adapter)
- FANCG (FA complementation group G)
- FANCI (FA complementation group I)
- FEN1 (flap structure-specific endonuclease 1)
- FN1 (fibronectin 1)
- FOXM1 (forkhead box M1)
- GATA3 (GATA binding protein 3)
- GDF15 (growth differentiation factor 15)
- GINS1 (GINS complex subunit 1)
- GINS2 (GINS complex subunit 2)
- GTSE1 (G2 and S-phase expressed 1)
- H2AX (H2A.X variant histone)
- H4C3 (H4 clustered histone 3)
- HELLS (helicase, lymphoid specific)
- HJURP (Holliday junction recognition protein)
- HMGB1 (high mobility group box 1)
- HMGB2 (high mobility group box 2)
- HMMR (hyaluronan mediated motility receptor)
- IGHD (immunoglobulin heavy constant delta)
- IGHM (immunoglobulin heavy constant mu)
- IGKC (immunoglobulin kappa constant)
- INHBA (inhibin subunit beta A)
- KIF11 (kinesin family member 11)
- KIF15 (kinesin family member 15)
- KIF20A (kinesin family member 20A)
- KIF23 (kinesin family member 23)
- KIF4A (kinesin family member 4A)
- LGR5 (leucine rich repeat containing G protein-coupled receptor 5)
- LMNB1 (lamin B1)
- MCM10 (minichromosome maintenance 10 replication initiation factor)
- MCM2 (minichromosome maintenance complex component 2)
- MCM4 (minichromosome maintenance complex component 4)
- MCM5 (minichromosome maintenance complex component 5)
- MCM6 (minichromosome maintenance complex component 6)
- MCM7 (minichromosome maintenance complex component 7)
- MELK (maternal embryonic leucine zipper kinase)
- MKI67 (marker of proliferation Ki-67)
- MSH2 (mutS homolog 2)
- MYBL2 (MYB proto-oncogene like 2)
- NCAPG (non-SMC condensin I complex subunit G)
- NUSAP1 (nucleolar and spindle associated protein 1)
- PCLAF (PCNA clamp associated factor)
- PLK1 (polo like kinase 1)
- POLE2 (DNA polymerase epsilon 2, accessory subunit)
- PRC1 (protein regulator of cytokinesis 1)
- PRIM1 (DNA primase subunit 1)
- PSAT1 (phosphoserine aminotransferase 1)
- PSIP1 (PC4 and SRSF1 interacting protein 1)
- RAD51 (RAD51 recombinase)
- RAD51AP1 (RAD51 associated protein 1)
- RCAN1 (regulator of calcineurin 1)
- RFC3 (replication factor C subunit 3)
- RGS1 (regulator of G protein signaling 1)
- RNASEH2A (ribonuclease H2 subunit A)
- RRM2 (ribonucleotide reductase regulatory subunit M2)
- SFN (stratifin)
- SHCBP1 (SHC binding and spindle associated 1)
- SMC2 (structural maintenance of chromosomes 2)
- SMC4 (structural maintenance of chromosomes 4)
- SNAP25 (synaptosome associated protein 25)
- SPC25 (SPC25 component of NDC80 kinetochore complex)
- SPP1 (secreted phosphoprotein 1)
- STMN1 (stathmin 1)
- TACC3 (transforming acidic coiled-coil containing protein 3)
- TMEM47 (transmembrane protein 47)
- TNFAIP6 (TNF alpha induced protein 6)
- TOP2A (DNA topoisomerase II alpha)
- TPX2 (TPX2 microtubule nucleation factor)
- TTK (TTK protein kinase)
- TYMS (thymidylate synthetase)
- UBE2C (ubiquitin conjugating enzyme E2 C)
- VRK1 (VRK serine/threonine kinase 1)
- YKT6 (YKT6 vesicular SNARE protein)

Gene list: LJP006 LNCAP 24H-PHA-793887-0.12
